Gene list: CPC006 A375 24H-px12-30.0
Species: Homo sapiens
Database: Enrichr library LINCS L1000 Chem Pert
Set type: genes differentially expressed after treatment with a drug or compound
Resource: https://clue.io/

Up-regulated or higher (140):
MPC2 ITGB3 UBE2C ITCH PRDM16 ITGA2B MARS1 SMYD3 RREB1 AKR1B1 CYLD CSF2RA PCBD1 HSP90B1 BTF3P11 TXNRD1 TCERG1 REEP4 DNMT1 SLC27A3 ASRGL1 DYNLT3 IKBKB SYT12 PTK2B
RELB NCAPD2 SULT1E1 KIF18B UGCG NR4A3 RTN3 ALDH3A2 HSPH1 PRCP JPT2 ABCF2 NPEPL1 BRD3OS PRDX2 ATP1B1 GTF2E2 ITGB2 OGFRL1 APMAP CCDC59 AURKA FBXO9 WASHC3 FOXN3
SFRP1 ARHGAP28 APOE TRMT5 PCNA TGFB2 REG1CP ITM2B ITPK1 CDH3 MPZL1 LMX1B CCDC30 TAF4 LAMP2 NPTN CBLL1 C5 HACL2 CXCR4 RPA1 IGHM TAF1A PKLR KCND3
KLHL9 DISC1 CASQ1 ERG TBC1D1 DVL1 RETSAT YME1L1 ACD IGHMBP2 NPR1 OAT PAX4 DMWD MELK PATJ MLNR PPP1R14B NR0B2 LDAH DICER1 COPS7B COPS8 HNF4G PGGT1B
DTNA FBXO7 TM4SF1 CDC14B VAMP4 NABP1 NR0B1 CHD8 PROM1 IRS4 IDH3B PRPF18 C11orf71 CACNG4 MPP3 FOXC2 AP2S1 SMPD1 HOMER2 IL16 ITGB1BP1 SYTL2 MLEC CBX3 CYP51A1
HAVCR1 KAT8 NQO2 RBKS DRG2 ZNF10 ZNF512B FSD1 TRAM2 ARSD UBQLN2 SMNDC1 CACNG5 TJAP1 ITPR1

Down-regulated or lower (104):
ABCD1 ABCF3 ABHD5 ACSBG1 ADD3 ADGRB3 ADO AICDA AKR1C1 AMBN ANKRD12 AQP1 ARID1A ARMCX6 ATF7IP BABAM2 BCAT1 BFAR BICD2 BMP2K BNC1 BRIX1 CACNB1 CALM1 CALR
CASKIN2 CCDC33 CD69 CD81 CEACAM1 CEACAM5 CENPM CEP57 CEP97 CHIC2 CHL1 CHN2 COL4A6 COPB2 CPNE6 CPS1 CRB1 CREBBP CREBZF CSGALNACT2 CSNK2A1 CSPG4 CYLD CYP19A1 CYP1A1
DAG1 DCK DENR DEPDC5 DLD DNPH1 DPM3 DPY19L2P2 DSCR4 DUSP3 DYNLL1 DYRK1B EBP EGFR EHD1 EP300 EVA1B FMO2 FOXO3 GCAT GCG GHR GINS1 GPATCH8 GREM1
GRN HDLBP HNRNPA1 HSD17B12 KCNN2 KDSR KNOP1 LRRC41 LSR LYRM1 MARCKS NMT1 NPRL2 NT5DC2 NTRK2 PEBP1 PPP1R17 PRKAR1B RADX SHC1 SLC2A6 SUGCT TMEM259 TNFRSF4 TOP2A
ZNF821 ZNF83 ZNF862 ZNF91
